# CPC016 NEU 24H-brefeldin a-10.0

Organism: Homo sapiens
Source: Enrichr library LINCS L1000 Chem Pert
Set type: genes differentially expressed after treatment with a drug or compound
Resource: https://clue.io/

Up-regulated or higher (169):
HBEGF, DNAJC7, MRPL19, RFX1, CHI3L1, TIGAR, GCFC2, HDGFL3, RFPL2, NFE2L2, DDX18, NQO2, CORIN, CHMP1B, NFIB, GRN, CCR9, BUB1, THAP11, CDK5, UTP14A, CDK1, SH3BP5, CPA4, PDS5A,
RBM15B, ERMP1, URI1, CYLD, SPINK2, HCG9, CHEK2, SIKE1, SRC, PLXNA1, CCNE2, DDIT4, CTBP2, ZNF91, CDK10, HNRNPH2, ASRGL1, SLC30A10, RNASEH2A, DCAF10, HSPH1, DAG1, PLSCR2, SLC3A2, PLXDC1,
VCAN, CPSF6, CYP11B1, BCAN, CCL25, PRX, TKFC, MBOAT7, RASA1, CA5BP1, DEXI, CD86, HMGCR, SNCA, FSCN1, PAPPA2, AGL, EXOSC5, FOXO1, PDLIM1, SMC1A, ACTN2, ADCY2, CREB3L1, MROH9,
AKR1C2, ATP2C1, CHEK1, INTS15, SLC38A6, SLC22A1, EDA2R, CPED1, SSTR3, CEP83, GABBR2, CAT, RRP8, EDDM3B, POLE2, SDHAF3, HPX, EZH1, HRH4, GUF1, AGGF1, ADAM10, B4GALT6, COBLL1, CRLF2,
CDK5R1, SLC2A6, ZNF862, YJU2, DYNC2LI1, HNF4G, GADD45A, CTF1, GDI2, IGFBP1, MBNL2, ECEL1, KLHL21, MYO1F, RPL18, STXBP2, PTK2B, ETV6, SLC29A1, CEP57, H3C11, DDX49, ATRX, ENSA, ABHD2,
DNAJB1, MAIP1, CLPP, ATP2A3, SRPK3, CNTN1, HLA-B, ATPAF2, BARX2, AP3D1, SPEN, FIS1, CALM1, DNAH9, KLHDC2, RGS5, CYP2J2, RIMS2, SLC27A3, FDFT1, DTX3, NUP160, COPS7A, VIPAS39, C5,
ABCF1, ANXA9, EPN2, REG1CP, COL8A2, CD40, CROCC, CNPPD1, SOD2, ERC2, ELAC2, CDKN2A, SLC25A14, EIF4E2, C3orf36, ENTPD1, CAMSAP2, CREBL2, PLEKHM1

Down-regulated or lower (142):
- TM4SF1 (transmembrane 4 L six family member 1)
- AAK1 (AP2 associated kinase 1)
- TDRD3 (tudor domain containing 3)
- CHEK1 (checkpoint kinase 1)
- ATP5MJ (ATP synthase membrane subunit j)
- CHRDL1 (chordin like 1)
- AVL9 (AVL9 cell migration associated)
- CTSE (cathepsin E)
- PPP2R5B (protein phosphatase 2 regulatory subunit B'beta)
- ANKRD13C-DT (ANKRD13C divergent transcript)
- FAM182B (family with sequence similarity 182 member B)
- CLCNKB (chloride voltage-gated channel Kb)
- IL16 (interleukin 16)
- GZMH (granzyme H)
- COA1 (cytochrome c oxidase assembly factor 1)
- FGFR1 (fibroblast growth factor receptor 1)
- KIFBP (kinesin family binding protein)
- NAV2 (neuron navigator 2)
- CALU (calumenin)
- CLEC1B (C-type lectin domain family 1 member B)
- ADAR (adenosine deaminase RNA specific)
- EFCAB11 (EF-hand calcium binding domain 11)
- LLPH (LLP homolog, long-term synaptic facilitation factor)
- AP1S1 (adaptor related protein complex 1 subunit sigma 1)
- ASB8 (ankyrin repeat and SOCS box containing 8)
- JUN (Jun proto-oncogene, AP-1 transcription factor subunit)
- NTRK3 (neurotrophic receptor tyrosine kinase 3)
- ABR (ABR activator of RhoGEF and GTPase)
- INTS9 (integrator complex subunit 9)
- MGRN1 (mahogunin ring finger 1)
- LILRA6 (leukocyte immunoglobulin like receptor A6)
- CD4 (CD4 molecule)
- ATP8B4 (ATPase phospholipid transporting 8B4 (putative))
- APMAP (adipocyte plasma membrane associated protein)
- ADGRB3 (adhesion G protein-coupled receptor B3)
- NUCB1 (nucleobindin 1)
- AICDA (activation induced cytidine deaminase)
- DNM1 (dynamin 1)
- APOC1 (apolipoprotein C1)
- AKAP17A (A-kinase anchoring protein 17A)
- HOXB8 (homeobox B8)
- HNRNPA3 (heterogeneous nuclear ribonucleoprotein A3)
- KLHL20 (kelch like family member 20)
- KCND2 (potassium voltage-gated channel subfamily D member 2)
- CD68 (CD68 molecule)
- CBFA2T2 (CBFA2/RUNX1 partner transcriptional co-repressor 2)
- TWF2 (twinfilin actin binding protein 2)
- CRK (CRK proto-oncogene, adaptor protein)
- ATXN2 (ataxin 2)
- EPHX2 (epoxide hydrolase 2)
- NEU2 (neuraminidase 2)
- CDC42BPA (CDC42 binding protein kinase alpha)
- TMEM144 (transmembrane protein 144)
- IER3 (immediate early response 3)
- NR4A3 (nuclear receptor subfamily 4 group A member 3)
- SOX11 (SRY-box transcription factor 11)
- ICAM2 (intercellular adhesion molecule 2)
- ENPP1 (ectonucleotide pyrophosphatase/phosphodiesterase 1)
- OPRM1 (opioid receptor mu 1)
- VHL (von Hippel-Lindau tumor suppressor)
- DSP (desmoplakin)
- ABCC6 (ATP binding cassette subfamily C member 6)
- GTF2E2 (general transcription factor IIE subunit 2)
- PRMT8 (protein arginine methyltransferase 8)
- ALDH18A1 (aldehyde dehydrogenase 18 family member A1)
- RPL39L (ribosomal protein L39 like)
- MRM1 (mitochondrial rRNA methyltransferase 1)
- ACTR5 (actin related protein 5)
- NOC2L (NOC2 like nucleolar associated transcriptional repressor)
- LOC100505650
- IGF1R (insulin like growth factor 1 receptor)
- NUP62 (nucleoporin 62)
- FZD9 (frizzled class receptor 9)
- ABI2 (abl interactor 2)
- CHD7 (chromodomain helicase DNA binding protein 7)
- GFPT1 (glutamine--fructose-6-phosphate transaminase 1)
- COPZ1 (coat protein complex I subunit zeta 1)
- C2CD2 (C2 calcium dependent domain containing 2)
- API5 (apoptosis inhibitor 5)
- GYG2 (glycogenin 2)
- METTL4 (methyltransferase 4, N6-adenosine)
- MFNG (MFNG O-fucosylpeptide 3-beta-N-acetylglucosaminyltransferase)
- CCL22 (C-C motif chemokine ligand 22)
- KCND3 (potassium voltage-gated channel subfamily D member 3)
- FERMT2 (FERM domain containing kindlin 2)
- CCDC144A (coiled-coil domain containing 144A)
- TMEM38B (transmembrane protein 38B)
- BMP3 (bone morphogenetic protein 3)
- RREB1 (ras responsive element binding protein 1)
- CDC14B (cell division cycle 14B)
- MTMR8 (myotubularin related protein 8)
- ITGB4 (integrin subunit beta 4)
- ALDH9A1 (aldehyde dehydrogenase 9 family member A1)
- KLC1 (kinesin light chain 1)
- ALDOA (aldolase, fructose-bisphosphate A)
- IDH3A (isocitrate dehydrogenase (NAD(+)) 3 catalytic subunit alpha)
- NOX4 (NADPH oxidase 4)
- PRKCI (protein kinase C iota)
- AJAP1 (adherens junctions associated protein 1)
- PLS1 (plastin 1)
- POLB (DNA polymerase beta)
- CCNC (cyclin C)
- CRISP3 (cysteine rich secretory protein 3)
- AHCYL2 (adenosylhomocysteinase like 2)
- CAST (calpastatin)
- SMG7-AS1 (SMG7 antisense RNA 1)
- ODAD2 (outer dynein arm docking complex subunit 2)
- KAT8 (lysine acetyltransferase 8)
- PGM5 (phosphoglucomutase 5)
- BTD (biotinidase)
- KLHDC8A (kelch domain containing 8A)
- ADSL (adenylosuccinate lyase)
- EIF1AX (eukaryotic translation initiation factor 1A X-linked)
- ULK2 (unc-51 like autophagy activating kinase 2)
- ELSPBP1 (epididymal sperm binding protein 1)
- P2RY2 (purinergic receptor P2Y2)
- CYB561 (cytochrome b561)
- PPP1R7 (protein phosphatase 1 regulatory subunit 7)
- LDLRAP1 (low density lipoprotein receptor adaptor protein 1)
- GNB5 (G protein subunit beta 5)
- CAPRIN1 (cell cycle associated protein 1)
- ARID3B (AT-rich interaction domain 3B)
- DCAF11 (DDB1 and CUL4 associated factor 11)
- TSR3 (TSR3 ribosome maturation factor)
- NPHP4 (nephrocystin 4)
- IPO7 (importin 7)
- CDC27 (cell division cycle 27)
- RPAP1 (RNA polymerase II associated protein 1)
- CACNB2 (calcium voltage-gated channel auxiliary subunit beta 2)
- ABCC8 (ATP binding cassette subfamily C member 8)
- LOC100170939
- APOF (apolipoprotein F)
- STAMBP (STAM binding protein)
- PRDX3 (peroxiredoxin 3)
- GBE1 (1,4-alpha-glucan branching enzyme 1)
- P2RY14 (purinergic receptor P2Y14)
- MAB21L1 (mab-21 like 1)
- CDC20 (cell division cycle 20)
- CAPNS1 (calpain small subunit 1)
- NPRL3 (NPR3 like, GATOR1 complex subunit)
- CEBPB (CCAAT enhancer binding protein beta)
- GAL (galanin and GMAP prepropeptide)
